Organism: Homo sapiens
Source: Enrichr library Gene Perturbations from GEO
Set type: genes differentially expressed after knockdown, knockout, mutation or overexpression of the named gene
Resource: http://www.ncbi.nlm.nih.gov/geo/

Up-regulated or higher (268):
TMEM121, SPACA4, KCNC3, LYPD6B, CALHM3, SPDYE7P, SLC6A17, SVOP, HIC1, MUSTN1, IBA57, ZNF665, CRIP3, HBEGF, ZNF320, ZNF595, PRDM8, ABCD1, MIR365A, CXCL12, ATXN7L2, ACKR1, CYBRD1, TPPP2, LINC00999,
ZNF781, PIK3R2, SALL1, IL40, TRIM4, OR8S1, ZRSR2P1, CCT8L2, LRRN1, PSG3, MDGA1, TSPAN9, VESTAR, CRIPTO, RNF122, LOC440792, ESRRA, APOE, ZFP36, NPPA, CLDN6, SATL1, SPATA31A1, LYPLA2P2, LRRC4B,
SNX33, TBC1D24, HTR6, MCRIP1, OTUD1, LOC284837, ZNF71, GAGE1, PRAMEF20, ZNF775, SEPTIN10, G0S2, CNOT12, TRIM50, KCNJ2, LINC02913, OR2L8, PRRG1, CCN6, RILP, IFNL2, ADGRE2, CELA3B, OCR1, CD101,
B3GALT1, TET1, ZNF219, TMEM87B, ADAMTSL4-AS1, SPDYE3, NPAP1, SULT2B1, PIGZ, HLA-J, NPEPL1, BNC1, ZNF81, ZNF462, LINC00654, DRICH1, FAM167A, SYNGR4, SINHCAF, LRRC32, ZNRF1, NCOR1, GAS1, INSYN1, CNPY1,
SEMA6A, RIMBP3, RNF103, TSPAN18, CEACAM5, MAGIX, RUNX2, GPR37, UIMC1, ALPG, MAPT, CCDC120, SPI1, SPSB4, PTGER4P2-CDK2AP2P2, C1S, GCNT4, IGSF21, EDA2R, OR8B8, MSL2, VMAC, KRTAP27-1, OR7E19P, CHSY3,
TSGA10IP, LOC100129312, GRM5, REM2, CPEB4, ZNF528, LSM2, LHB, H3C1, PYGM, GFRA2, KCNA3, ZSCAN5A, LOC728323, MAGEH1, HSP90AA6P, ZNF778, FAM209B, ZNF676, GRAPL, LCE1B, HOXC11, C1orf56, CXCL16, FAM90A1,
ZBED8L, GNG2, UBE2Q2, ADIG, MSC, NCOR1P1, TGFB2, KDM2B, TTTY11, KRT7, FLJ46838, DAB2IP, TMEM100, RIMBP3C, FKBP9P1, ITIH6, CHTOP, OR5A2, ZNF764, SNORA38B, GPRC5C, SEMA6C, LOC100505502, UCP3, MOCOS,
TSC22D2, METRNL, SPATA24, KCNJ8, RTN4RL2, ZNF623, SHISAL1, ZCCHC12, GPRIN3, MAPKAPK5-AS1, TPT1-AS1, TM4SF19, DGCR5, MAP3K2, LSAMP, VMA22, SOX2, TTBK2, RASL10B, RSPO4, ZNF101, RPSAP15, GASK1A, RBMY2EP, PRAMEF5,
SLC35D2, ZBTB9, VN1R1, SCARNA4, ZC3H12C, PDE11A, MEX3B, FOLH1, MIR181C, FLJ13744, PHOSPHO1, BMP8A, PLA2G6, PRR5L, IL27RA, TCF15, KRTCAP2, GPC3, ARHGAP45, PHLDB2, CPEB2, PDHA2, OR52M1, OR13J1, CLEC4A,
NALF2, TRIM16, TPTE, DUSP4, ZNF492, CD99, SPINT1, FAM170B, LOC388022, AMOT, SH3RF3, ZNF761, SERPINE2, STX19, AGTR1, RNF152, GRP, LINC00471, DCUN1D1, ZNF865, TOB2, LOC400965, PLXNC1, PARM1, TBXA2R,
LOC344967, SLC24A1, RTP3, MGST3, NBEAL1, KRTAP6-2, ZSCAN29, ESPNP, RCN1, PLEKHM1, ELFN1, KRTAP4-9, MUC1, PDZD4, LITAF, MT1H, LCE2C, PRR15

Down-regulated or lower (332):
ACSL5, ADAM33, AKAP19, ALAD, ALKBH2, ALKBH7, ANKRD20A5P, APTX, ART4, ASTE1, ATP23, ATP5MGL, ATXN7L3B, BAG5, BCHE, BLID, BORCS7, BTF3P11, C14orf93, C1orf35, C1QTNF3, C3orf49, CA5A, CACNG5, CALML6,
CAMK2N1, CAPZA3, CARD16, CATSPER3, CCDC144BP, CCND1, CD24, CER1, CFAP184, CFAP69, CHAC1, CHML, CHMP1B, CIDEB, CLDN24, CLN8, CRYGS, CSTF2T, CTAGE1, CYSLTR2, DAZL, DBF4, DDI1, DEFB109B, DEFB126,
DEFB129, DFFA, DGCR6, DPPA3P2, DRC10, DSCR8, DTHD1, EFCAB7, EID1, EIF4A2, EPCIP-AS1, EXOSC6, FAHD1, FAM187A, FAM86JP, FANCF, FLJ38576, FRZB, GALNT4, GAS6-AS1, GAS8-AS1, GCSAML, GHRL, GIMAP8, GNRH1,
GOLGA2P7, GOLGA6B, GOLGA6L10, GORAB, GPR171, GSDME, H2AC11, H2AC13, H2AC7, H2BC21, H3C10, H4C12, H4C16, H4C4, HCRTR1, HS6ST3, HTR7P1, IFI6, IFIT5, IFT70B, INHBE, JMJD1C-AS1, KCNC1, KCNMB4, KIF17,
KLHL9, KRABD2, KRT33B, KRT6A, KRT83, KRTAP13-1, KRTAP13-3, KRTAP20-4, KRTAP9-8, LCA5, LDOC1, LIG4, LINC00161, LINC00905, LINC01521, LINC01547, LINC01560, LINC02210, LINGO2, LOC100129033, LOC100130872, LOC100132356, LOC100287290, LOC100506571, LOC157740,
LOC442132, LOC554206, LOC642947, LOC643406, LOC731157, LRTM2, LYRM9, MBD3L1, MCRIP2, METTL24, MIR126, MIR181A2, MIR196A2, MIR429, MORC2-AS1, MPV17L, MPZL3, MRPL17, MXD3, MYADM, NAP1L2, NAT8, NCBP2AS2, NEUROD2, NIPSNAP3B,
NLRP11, NME5, NPFF, NPY4R, NUDT15, OK/SW-CL.58, OMD, OR13C5, OR51A4, P2RY13, PABIR1, PALM3, PCDHA13, PCDHB4, PCSK2, PEX26, PHF10, PIGM, PINK1, PIPSL, PLCD1, PLEKHG1, POTEM, POU5F1P4, PPP1R3A,
PPP4R1L, PRDM13, PRDM2, PRDM7, PRR34, PRR35, PRTFDC1, PSMA6, PSME3IP1, PURB, RAB11FIP5, RAB42, RANBP6, RBM4, RCN3, RLN2, RMRP, RNF166, RNU1-28P, RNU2-1, RNU4-1, RNU4-2, RNU5D-1, RNU5E-1, RPL26,
RPLP2, RTL8B, SAC3D1, SALL4, SAPCD1, SCARNA1, SCARNA10, SCARNA16, SCARNA23, SCARNA8, SENP7, SENP8, SERP2, SF3B5, SFT2D3, SHISA9, SLC35G3, SLC5A3, SLITRK5, SMIM10, SNORA1, SNORA10, SNORA14B, SNORA21, SNORA27,
SNORA28, SNORA2A, SNORA30, SNORA37, SNORA38, SNORA3A, SNORA3B, SNORA4, SNORA49, SNORA52, SNORA59A, SNORA64, SNORA67, SNORA68, SNORA73A, SNORA7B, SNORA8, SNORA9, SNORD103B, SNORD104, SNORD116-15, SNORD116-18, SNORD116-2, SNORD116-6, SNORD12C,
SNORD14C, SNORD14E, SNORD15B, SNORD21, SNORD25, SNORD30, SNORD37, SNORD38B, SNORD42B, SNORD43, SNORD49B, SNORD4A, SNORD5, SNORD50B, SNORD52, SNORD54, SNORD58A, SNORD60, SNORD61, SNORD63, SNORD73A, SNORD80, SNORD82, SNORD83A, SNORD83B,
SNORD94, SNORD95, SPACA3, SPANXN1, SPIN2B, SPIN4, SPINK9, SPRR2G, STX11, SUMO1P3, TAF7, TAS2R19, TAS2R4, TAS2R45, TBX4, TDP2, TFF3, TIFA, TIMM8A, TMEM126A, TMEM167A, TMEM74B, TMEM81, TMPPE, TMT1A,
TNP2, TPI1P2, TPTEP1, TRA2A, TRIM44, TSPYL1, TSPYL4, TUBA3E, TUG1, TXNDC17, TYW1, UBQLN2, UBXN2A, UGP2, ULBP2, UQCRFS1, USP17L2, UTP3, VTRNA1-3, WNT1, ZNF14, ZNF141, ZNF443, ZNF487, ZNF540,
ZNF663P, ZNF674, ZNF702P, ZNF846, ZNF876P, ZSWIM1, ZXDB

Set: NPAP1 OE human GSE36575 sample 2354
Study: GSE36575
